CRCGN016_MCF10A.WT.HP_24H:I22
Homo sapiens, Harmonizome dataset Carcinogenome Chemical Perturbation Carcinogenicity Signatures

succinic anhydride 101.47 um perturbation at 24 h in MCF10A.WT.HP (Carcinogenome)

Set type: small molecule perturbation
Association: gene-small molecule perturbation associations by differential expression of gene following small molecule perturbation
Measurement: gene expression by L1000 assay

Increased expression (14):
CXCR4 CHMP6 PPP1R13B TCEAL4 IKBKB PRKCH SLC25A14 RAB21 CADM1 PECR MAP7 AXIN1 SPAG4 VDAC3

Decreased expression (16):
BASP1, NUP85, CANT1, HOXA5, SLC35F2, KIF20A, RPS6KA1, KCTD2, CBR3, TIMP1, TMEM94, TXLNA, MRPS7, GDF15, PIK3C2B, CDR2L
